Organism: Mus musculus (genes given as human orthologs)
Source: Harmonizome dataset RummaGEO Gene Perturbation Signatures
Set type: gene perturbation
Association: gene-gene perturbation associations by differential expression of genes across RNA-seq samples from NCBI GEO
Measurement: gene expression by RNA-seq

Increased expression (370):
AAAS AARS1 ABCB11 ABCC4 ABITRAM ACP1 ACP4 ADAMTS6 ADCK5 ADCY8 ADK ADPRH AGPAT1 AK2 ALDH18A1 ALDOA ALKBH3 ANKRD27 ANKRD28 AOC2 AP5Z1 APOBEC3H ARL2 ARL3 ARL5A
ARMC9 ATP10A B3GLCT BATF2 BBS1 BBS12 BCAT1 BCL2 BKGD BLOC1S6 BLVRA BMAL2 BTBD19 BTBD9 C18orf54 C1orf50 C5orf22 C9orf152 CALHM5 CALHM6 CAMK2D CASP6 CASP8 CCDC61 CCDC90B
CCDC91 CCIN CCR4 CD274 CDC42BPA CEP131 CEP89 CFAP53 CHID1 CHLSN CHMP6 CISH CLN6 CLPTM1L CNN2 COG7 COL6A2 COMMD6 COPE CPNE1 CRADD CRTAM CSPP1 CST6 CSTF3
CTIF CUL1 CUX1 CWC27 CYB561A3 CYSLTR1 DAPP1 DARS1 DBNL DCTD DDX1 DEFB136 DELE1 DNAJC2 DNAJC4 DNASE1L2 DROSHA DZIP3 EGR1 EIF2AK2 EIF4G3 ELMO2 EML1 ENDOV ERC1
ERCC1 ERCC6L2 ERICH3 ETFBKMT EZH2 FAM20B FAM240A FANCD2OS FANCG FAS FBF1 FBXW5 FKBP10 FLAD1 FLOT1 FMNL3 FOXP3 GADD45G GFI1 GFM1 GFM2 GIPC1 GLDN GLIPR2 GLT8D1
GPR83 GRAMD1B GSKIP GTF2H4 HAL HDGFL2 HEMK1 HERC6 HIBCH HIVEP3 HLA-DMA HSPH1 HUS1 IFT38 IFT52 IGF2BP1 IL2RA IL3 IMPG1 INSL6 INSRR INVS IRAG2 IRAK4 IRF1
IRF4 ITGB3 ITM2A JAML JKAMP JOSD2 KANSL1L KCND1 KCTD13 KIAA0319L KLHDC1 KLHDC2 KLHL26 KYAT3 LAD1 LCP1 LCP2 LCT LDLR LIF LIMK2 LIN7B LRRC51 LRSAM1 LSMEM2
LSS LYRM7 LZIC MAPKAP1 MAST2 MCOLN2 MEAK7 MGAT2 MLH3 MMACHC MMD MPG MPV17L2 MRPL19 MSANTD1 MSANTD7 MTG1 MTIF2 MVB12A MYO1D NDUFAF3 NEK4 NFIX NME7 NR6A1
NUDT5 OBI1 ORC3 OTULIN PACSIN1 PAK4 PARN PARP12 PARP14 PARP2 PARP3 PARP9 PDE6D PDF PEX6 PFKFB3 PGBD1 PGM1 PIM2 PKMYT1 PLA2G4C PLA2G6 PLEKHG2 POFUT1 POLDIP2
POLE2 POLH POLM POMGNT1 POMK POMT1 POP1 PPM1J PPP1R3F PPP1R7 PPP3CC PPP5C PRIMPOL PRKCA PRNP PROZ PSMB9 PSMC1 PSMD1 PTGR2 PTPN6 PTX3 QNG1 QSOX2 QTMAN
RABGAP1 RABL3 RARS2 RBKS RBPJ RECQL5 RFC2 RFT1 RGS1 RHBDD1 RHBDD2 RIBC1 RMND1 RNF19B RPL7L1 RPS6KC1 RRAGD RTP4 RWDD4 SAAL1 SAMHD1 SCAF4 SENP1 SEPTIN7 SEPTIN9
SERGEF SH3BP2 SLAMF7 SLC14A1 SLC16A13 SLC16A2 SLC22A13 SLC25A11 SLC25A47 SLC25A53 SLC30A4 SLC33A1 SLC52A2 SLC7A1 SLC9A8 SLC9B2 SMARCAL1 SMIM8 SNAP47 SNN SOCS1 SORBS3 SPIN4 SPPL2B SQLE
SRR ST13 STAP1 STAT2 STC2 STING1 STOML1 STOML2 STRADA STX6 STXBP4 SUMF1 TAFA3 TAP1 TARS1 TATDN1 TBCCD1 TDP1 TMEM126A TMEM140 TMEM150A TMEM209 TMEM260 TMEM80 TNP2
TOMM40L TOR3A TPRG1 TRAT1 TREML2 TRIM21 TRIM68 TRMU TRPM6 TSGA10IP TSPAN5 TSPAN9 TXNDC12 UBLCP1 UBOX5 UCN UNC13B UROS USP18 USP35 USP40 USP49 VMP1 VPS35L VPS36
WARS1 WDR1 WDR25 XAF1 XRCC1 XRCC4 YARS1 YBEY YIF1A YIPF1 ZBTB8B ZC3H7B ZFAND3 ZNF143 ZNF446 ZNF511 ZNF512 ZRANB2 ZSWIM9 ZYX

Decreased expression (586):
AAMP, ABCB9, ABCG1, ABTB3, ACAP3, ACOX1, ACOXL, ACSL1, ACSL3, ACTN3, ACTR1B, ACVRL1, ADAMTSL3, ADCY1, ADGRE5, ADH4, ADIPOR1, ADIPOR2, AGAP3, AHDC1, AIG1, AKIRIN1, AMIGO2, AMZ2, ANGPTL3,
ANKRD13A, ANKRD13C, ANKRD50, ANTXR2, AP2A2, APLP2, APPL1, ARHGAP31, ARHGAP45, ARHGDIB, ARHGEF10, ARIH1, ARL5C, ARL8A, ARMC7, ARRB1, ATAD2, ATG2A, ATG4B, ATG4D, ATL2, ATP2A3, ATP4A, ATP6V0D1, AUH,
AXIN2, B3GALT5, B4GALT1, BABAM2, BAG3, BAIAP2, BAMBI, BCKDHA, BEND4, BHLHE41, BIRC2, BNIP3L, BRD1, BROX, BSDC1, BTG2, C19orf38, C2CD2L, C6orf62, CACNA1F, CALR, CAPN7, CBARP, CBX4, CCDC117,
CCM2, CCNG2, CCNT1, CCR7, CD101, CD28, CDC50A, CDIP1, CDK2AP2, CDKAL1, CENPA, CENPL, CERK, CERS5, CHMP1B, CHP1, CITED2, CLK3, CLN8, CNNM3, CNNM4, CNOT6, CNOT6L, CNST, COQ10B,
CORO7, CPEB2, CPM, CREM, CRYBB1, CSNK1A1, CSNK1D, CSNK1G2, CSRNP2, CSRP1, CTNNB1, CTSD, CTSF, CWC25, CXCR3, CXXC4, CYP2F1, CYTH2, CYTIP, DAAM1, DAZAP2, DBF4, DBP, DCAF12, DCTN4,
DDI2, DDX28, DDX47, DEDD2, DEF6, DENND1A, DENND4A, DGAT1, DIP2B, DNAJB12, DNAJB2, DNAJB4, DNAJB9, DORIP1, DPF2, DTX1, DTX4, DUSP1, DUSP10, DXO, DYNC1LI1, DYRK1A, EDEM1, EGLN2, EIF2AK3,
ELAVL1, ELF4, ELL2, ELOVL5, EMD, EMSY, EPB41, EPHX1, ERF, ERO1B, ESYT2, ETS2, EVI2A, EXT1, EZR, F12, FAM107B, FAM117B, FAM53C, FAM91A1, FBRS, FBXL3, FBXO11, FBXO31, FBXO32,
FEM1B, FGD3, FIBCD1, FNDC4, FNDC9, FOS, FOSB, FOSL2, FOXF1, FOXO1, FOXO3, FOXO4, FRAT1, FRAT2, GABPB1, GALNT6, GCH1, GDAP2, GLA, GLI3, GLUL, GLYR1, GNA13, GNAT1, GNPTAB,
GOLPH3, GOT1, GPAT3, GPBP1, GPCPD1, GPN3, GPR132, GRAMD1A, GRAMD2B, GRB2, GRB7, GRK6, GTPBP1, GYPC, H1-2, H2AC25, H3C1, H6PD, HADHB, HAPSTR1, HBP1, HERPUD1, HEXIM1, HEY1, HID1,
HMGCS2, HNRNPL, IDH2, IFNAR1, IFNGR1, IFRD1, IGF2R, IGFBP4, IGSF8, IL17RA, IL21R, IMPACT, ING3, INPP5D, IPO9, IRAK3, IRF2BP2, IRF2BPL, IRS2, ISCA1, IST1, ITGAD, ITGB7, ITPK1, ITPKB,
IZUMO1R, JAKMIP1, JMY, JOSD1, JUNB, KANSL3, KCTD10, KCTD12, KCTD20, KDM2B, KDSR, KIAA0040, KIAA0930, KIAA2013, KLC4, KLF11, KLF6, KLHL25, LAPTM5, LBH, LDLRAD4, LDLRAP1, LEMD2, LEMD3, LFNG,
LGMN, LIMCH1, LIN7C, LMBR1L, LMBRD1, LPCAT1, LPXN, LRIG1, LRPAP1, LYSMD1, MACO1, MALL, MAN1B1, MAN2A2, MAP1LC3A, MAP1LC3B, MAP3K1, MAP4K4, MAPK14, MARCHF3, MAST4, MBTD1, MDM2, MEF2D, MEPCE,
MEX3B, MEX3C, MGRN1, MIDEAS, MIDN, MKLN1, MKNK2, MOB3B, MRPL4, MSL2, MTHFR, MTMR14, MTMR6, MVK, MXD4, MXI1, N4BP2L1, NAA30, NCALD, NCK2, NEIL1, NEURL1, NEURL3, NFATC2, NHERF1,
NMNAT2, NOP53, NR1D2, NR3C1, NSG2, NT5C2, NUP98, OAT, OGA, OGFOD2, OSTM1, OTULINL, P2RY14, PAF1, PAFAH1B1, PAK1, PAN3, PARD6A, PARD6G, PCCA, PCSK7, PDE11A, PDE7A, PEA15, PEAK1,
PERM1, PGAP1, PGM2L1, PIK3R1, PINK1, PIP4P1, PIP5K1A, PIP5K1C, PLCXD2, PLEKHF2, PMEL, PNRC1, POLG2, POR, POU6F1, PPFIA1, PPM1D, PPP1CB, PPP1R15A, PPP2CA, PPP6R3, PRCC, PRDM10, PRDX5, PREX1,
PRKAR1A, PRKCB, PRMT2IP, PROKR2, PSEN2, PTBP1, PTP4A1, PTTG1, PTTG1IP, R3HDM4, RAB11FIP4, RAB14, RAB33B, RAB3IP, RAB43, RAB8A, RABGAP1L, RAD18, RAMP3, RASGRP2, RASSF3, RBBP8, RBFA, RBM10, RBM12,
RBM39, RBM5, RBM7, RCBTB2, RELL1, REM1, REPS1, RETREG3, RGS2, RHEBL1, RHOD, RHOG, RIOK3, RMND5A, RMND5B, RNF103, RNF138, RNF145, RNF2, RPS6KA5, RRAGC, RTN4RL1, S1PR1, SAMD8, SARAF,
SBK1, SCARB2, SCUBE3, SDC3, SDCBP2, SEC24D, SEC62, SEPTIN1, SERINC1, SERINC3, SESN1, SESN2, SETD3, SEZ6L, SF3B1, SFPQ, SGTB, SH2B1, SH3BP4, SH3BP5L, SHLD1, SIK1, SIRT1, SIT1, SKIL,
SLA2, SLC15A4, SLC25A28, SLC25A3, SLC25A36, SLC25A4, SLC30A1, SLC35D1, SLC35E2B, SLC38A12, SLC38A2, SLC38A3, SLC39A11, SLC41A1, SLC43A2, SLC71A1, SLC9A9, SLK, SMAD7, SMARCA5, SMPD1, SMYD3, SND1, SNRK, SNX17,
SNX18, SPAG4, SPECC1L, SPTY2D1, SQSTM1, SRPK2, SRPRA, SRPRB, SRRT, SS18, ST7, ST8SIA1, STAT5A, STAU1, STK11, STK17B, STK4, STRN3, STX5, SYF2, SYNJ2, SYTL1, SYTL2, TACC1, TATDN2,
TBC1D1, TBC1D10B, TBC1D17, TBC1D31, TBC1D5, TBX4, TCP11L2, TDRP, TESC, TFEB, TFIP11, TGIF1, THAP12, TINF2, TIPARP, TJAP1, TLE5, TM2D2, TM4SF5, TMCC3, TMEM120A, TMEM123, TMEM167B, TMEM243, TMEM50B,
TMEM59, TMEM63A, TMEM65, TNFAIP3, TNFRSF10B, TNFRSF1B, TNIK, TNIP1, TOB2, TOLLIP, TP53INP2, TPM4, TPRN, TPST2, TRAFD1, TRIM11, TRIM13, TRIM36, TRPS1, TSC22D2, TSC22D3, TSPAN14, TTC7A, TUBB2A, TXNDC11,
TXNDC16, UBALD1, UBAP1, UBASH3A, UBE2H, UBE2J1, UBN1, UBR2, UGCG, UHRF2, ULK1, UNC45A, UNC5CL, USP12, USP2, USP38, VAPB, VAV3, VGLL4, VOPP1, VPS37B, WT1, YTHDF3, YY1, ZBTB1,
ZBTB10, ZBTB11, ZFAND2A, ZFAND2B, ZFP36L2, ZMYM1, ZNF212, ZNF667, ZNF692, ZNF703, ZNF821

Gene set: GSE151782_4_v_7_aim2_mouse
aim2 / 0h strain background c57bl6 /variation control spleen cd4+ cells ko vs aim2 / 3h strain background c57bl6 /variation stimulation anti cd3/cd28 spleen cd4+ cells ko (RummaGEO, )
Study: GSE151782
Link: https://rummageo.com/term-search?q=GSE151782
